Gene set: cefalotin-6819
Species: Homo sapiens
Database: Harmonizome dataset CMAP Signatures of Differentially Expressed Genes for Small Molecules
Set type: small molecule perturbation
Association: gene-small molecule associations by differential expression of gene following small molecule perturbation
Measurement: gene expression by microarray

Increased expression (98):
KDM5A, KAT6A, KMT2A, ZP2, WNT10B, PER2, MYH14, AQP4, TAS2R10, TCP11L1, DTNB, PLA2G2A, LPCAT4, MMP11, GIMAP5, ANGPTL2, FOXO4, KIR2DL1, GRM8, TTLL5, EMCN, ARHGAP26, TGM2, TNFRSF9, FLOT1,
ZFPL1, CEBPD, LY86, GSTP1, TPM3, BRF1, KCNC2, ATP9A, RARG, EHBP1L1, CNPY4, RUNX1, TP53I11, AMPD3, SLC35D1, KLHL22, XYLB, FBXO21, TRAPPC9, PCDH17, PRKCE, SDS, ADAM5, RPL23AP32, ZMIZ2,
PCDH12, MYO7A, ALOX15, HIPK3, ERCC2, LPL, MLNR, TTC38, PML, SULT4A1, ZNF460, PAK6, MACF1, GRM2, GPR137, ETV6, SPEF1, TTC9, MLANA, LIN7A, CXCR4, PAPPA2, PKNOX2, KLF13, SCAPER,
MBD2, RGS12, CYP3A5, KIFC3, DDR1-DT, ADGRG1, MEF2D, EBI3, PTPN1, KEL, TUBA4B, ONECUT2, SLC43A1, CA4, WDFY3, GNRHR, DES, MYL4, MUC3B, CPS1, SSTR5, ACADS, RPL35A

Decreased expression (99):
- QTRT1 (queuine tRNA-ribosyltransferase catalytic subunit 1)
- PADI3 (peptidyl arginine deiminase 3)
- KIAA0319L (KIAA0319 like)
- DEAF1 (DEAF1 transcription factor)
- GTPBP2 (GTP binding protein 2)
- RGS2 (regulator of G protein signaling 2)
- KCNMB3 (potassium calcium-activated channel subfamily M regulatory beta subunit 3)
- ACIN1 (apoptotic chromatin condensation inducer 1)
- JMJD4 (jumonji domain containing 4)
- S100A9 (S100 calcium binding protein A9)
- GAMT (guanidinoacetate N-methyltransferase)
- MICOS10P1 (MICOS10 pseudogene 1)
- GUSBP3 (GUSB pseudogene 3)
- TTC33 (tetratricopeptide repeat domain 33)
- SLC9A8 (solute carrier family 9 member A8)
- VGF (VGF nerve growth factor inducible)
- SEC61A2 (SEC61 translocon subunit alpha 2)
- NPY5R (neuropeptide Y receptor Y5)
- ZNF34 (zinc finger protein 34)
- OVGP1 (oviductal glycoprotein 1)
- PIP5K1C (phosphatidylinositol-4-phosphate 5-kinase type 1 gamma)
- RECQL4 (RecQ like helicase 4)
- KLHL25 (kelch like family member 25)
- THBS3 (thrombospondin 3)
- FERRY3 (FERRY endosomal RAB5 effector complex subunit 3)
- POLL (DNA polymerase lambda)
- CAMK1D (calcium/calmodulin dependent protein kinase ID)
- ADCY6 (adenylate cyclase 6)
- TMEM209 (transmembrane protein 209)
- ANKFY1 (ankyrin repeat and FYVE domain containing 1)
- DYSF (dysferlin)
- ZNF286A (zinc finger protein 286A)
- FAM204A (family with sequence similarity 204 member A)
- FAM30A (family with sequence similarity 30 member A)
- CLIP4 (CAP-Gly domain containing linker protein family member 4)
- TMEM183A (transmembrane protein 183A)
- EIF5A2 (eukaryotic translation initiation factor 5A2)
- CD82 (CD82 molecule)
- IGSF1 (immunoglobulin superfamily member 1)
- RNF126P1 (ring finger protein 126 pseudogene 1)
- ZFP69B (ZFP69 zinc finger protein B)
- PIM1 (Pim-1 proto-oncogene, serine/threonine kinase)
- CCP110 (centriolar coiled-coil protein 110)
- TENT5C (terminal nucleotidyltransferase 5C)
- PLA2G3 (phospholipase A2 group III)
- RSPH14 (radial spoke head 14 homolog)
- NDRG4 (NDRG family member 4)
- PRRG2 (proline rich and Gla domain 2)
- ACOT8 (acyl-CoA thioesterase 8)
- OPA3 (outer mitochondrial membrane lipid metabolism regulator OPA3)
- CTC1 (CST telomere replication complex component 1)
- FER (FER tyrosine kinase)
- FOXI1 (forkhead box I1)
- POMT2 (protein O-mannosyltransferase 2)
- SLC12A6 (solute carrier family 12 member 6)
- TBC1D19 (TBC1 domain family member 19)
- C19orf73 (chromosome 19 open reading frame 73)
- ZNF282 (zinc finger protein 282)
- KLF3 (KLF transcription factor 3)
- CYP2R1 (cytochrome P450 family 2 subfamily R member 1)
- NKAIN1 (sodium/potassium transporting ATPase interacting 1)
- HOXC8 (homeobox C8)
- LHX6 (LIM homeobox 6)
- IFI27 (interferon alpha inducible protein 27)
- ARHGDIG (Rho GDP dissociation inhibitor gamma)
- ERN2 (endoplasmic reticulum to nucleus signaling 2)
- LMBR1L (limb development membrane protein 1 like)
- GSTA4 (glutathione S-transferase alpha 4)
- PLXNA3 (plexin A3)
- CST6 (cystatin E/M)
- EPPK1 (epiplakin 1)
- THNSL2 (threonine synthase like 2)
- OTUB2 (OTU deubiquitinase, ubiquitin aldehyde binding 2)
- POLR1HASP (POLR1H antisense, pseudogene)
- CCNO (cyclin O)
- PHC2 (polyhomeotic homolog 2)
- WDR46 (WD repeat domain 46)
- IFIT1 (interferon induced protein with tetratricopeptide repeats 1)
- NES (nestin)
- RALGPS2 (Ral GEF with PH domain and SH3 binding motif 2)
- TPST2 (tyrosylprotein sulfotransferase 2)
- IFI6 (interferon alpha inducible protein 6)
- TMEM51 (transmembrane protein 51)
- WDR76 (WD repeat domain 76)
- SLC26A6 (solute carrier family 26 member 6)
- CRIP1 (cysteine rich protein 1)
- PNPLA6 (patatin like domain 6, lysophospholipase)
- KRT16 (keratin 16)
- GSTT4 (glutathione S-transferase theta 4)
- MC1R (melanocortin 1 receptor)
- USP36 (ubiquitin specific peptidase 36)
- FBXO31 (F-box protein 31)
- DBNDD1 (dysbindin domain containing 1)
- ETAA1 (ETAA1 activator of ATR kinase)
- HMOX1 (heme oxygenase 1)
- CHKB (choline kinase beta)
- OGFRL1 (opioid growth factor receptor like 1)
- FGGY (FGGY carbohydrate kinase domain containing)
- SLC38A10 (solute carrier family 38 member 10)
